Gene set: GSE48812 11 V 5 SULFORAPHANE HUMAN
Species: Homo sapiens
Database: Enrichr library RummaGEO DrugPerturbations 2025
Study: GSE48812
Set type: genes differentially expressed after treatment with a drug or compound
Resource: https://rummageo.com/

Up-regulated or higher (486):
NLRX1, RETREG1, MCCC1, CTAG2, SEPTIN3, NLN, ALPK3, USP43, SERINC5, KIAA0232, ALDH6A1, HEPH, STAT3, DHCR24, GOLGA1, DNAJC25, ZNF229, CDK19, PLEKHB1, LAMP2, HERC3, FOLH1, MYRIP, SHROOM2, IDH1,
EIF4B, MAN1B1, OSTF1, TSG101, ZNF502, GNS, TNFRSF10D, CLN8, RIC3, JUP, IDI1, ATP5F1A, EPHX2, EHF, RAB11FIP4, INTS10, AIDA, CTDSPL, ABCA2, PPP2R2A, TNFSF13, RAB2A, HINT3, EPB41L5, EARS2,
BCHE, NDUFAF1, ERBB3, AP1G1, SHROOM3, WDR37, FDFT1, ACTA2, CARD16, FADS2, GRHL2, SLC45A3, THTPA, LPIN1, TAFA4, ADGRL1, LAMC1, ACSL1, KCNQ2, TAF7, RGPD2, PCK2, ODAM, PIAS2, NEO1,
HSD11B2, DNASE1, HMGCR, NKX3-1, ZFAND6, ZNF454, SLC26A11, VPS35L, ZNF582, LRFN2, ALDH3A2, WNK2, HMG20B, HOMER2, RDH11, DCXR, PIK3CB, RFLNB, CFAP410, VCP, PIK3R3, PCCB, THNSL2, C8orf48, SPATA18,
PPP2R2C, PRDX3, ABHD2, BCAT2, STK40, ZFAND5, MED29, NDRG2, MARVELD3, GARRE1, STK39, EFCC1, MORC2, PCSK6, HSD3B7, MCCC2, ABCB6, KIAA0319L, CLDN12, CYFIP2, PNPLA7, CCDC159, IL1R1, MSMB, ABCC1,
GSR, PLA2G6, MRFAP1, CBX5, DNAAF3, ERLIN2, KDM6A, VPS37A, LYPLA1, TPD52L1, NIPSNAP3A, ASB13, ATOSA, THRB, SORBS2, MPV17L, PODXL2, ZER1, ADSS1, SLC9A2, PDE1A, LRIG1, MDM2, DHRS7, CLPX,
STEAP2, DCAF6, PURA, EFNA5, SBK1, FECH, MYL5, NRAS, JMY, NECAP1, PERCC1, STX3, HSDL2, RABEP2, BECN1, PLA2G4F, PHKB, MYO6, GASK1B, PSAT1, SLC46A1, BBS4, JAKMIP1, CTBS, PRKACB,
FBXL17, SHTN1, WDR18, MAPK6, IGF2R, DNAJC7, CRAT, DCP1B, USP5, CMTM4, BORCS7, LGALS8, RBX1, RBM47, FYRD1, TOM1L2, ATP11B, SEL1L3, AUH, CALD1, PDE9A, EPB41L4B, TM2D3, MAML3, NME5,
CTNNA1, DGKQ, TFPI, CCDC117, LARGE1, SLC34A3, PLEKHH1, STAT5B, ELOVL7, FBH1, ZNF771, SLPI, TOM1, METAP1D, SEPHS2, BCL6, MED28, SETD7, SPECC1L, HSD17B4, FA2H, NT5C2, NETO1, FXR2, TRPV6,
PGGHG, MTMR9, TMPRSS2, ENDOD1, ENPP5, GAGE12F, RGS3, GRK3, MKNK2, ESRP2, CIPC, RAB18, TMEM38B, NIPSNAP1, PTGR1, PCGF3, ASAH1, GHITM, PDXDC1, KDM4B, CRYL1, SNUPN, RORB, FKBP10, CAAP1,
C1orf21, MAPRE3, TMT1A, RTL4, ANKH, GRHPR, PLPP1, DENND1C, RIPOR2, ENTREP2, FAM174B, USP54, COMT, SELENBP1, AKTIP, RAB17, ADAMTS1, NBR1, PDSS2, YPEL1, FOXRED2, TMEM210, ARHGAP6, ANK3, PMEL,
PCDHB16, EID1, TANC1, ADAT3, SLC39A6, GHDC, PRR19, CILK1, ARL6IP5, CDYL2, RAB6C, BTG2, NPDC1, PGM2, TNFSF15, LOC102724560, ISX, PLA2G12A, RMND5A, PRKAA1, KLHDC8B, KCTD13, GSE1, STRBP, TCP1,
RASSF3, DENND11, DDX53, SLC7A8, TBC1D9B, SCD, CACNA1H, NLRP2, UNC13B, ACADSB, CSMD1, SLC7A11, PRKAR2B, UGT2B4, ERBB2, ANKEF1, DOCK3, CDC42BPG, MAFB, ARRDC1, CYP4V2, PFKM, FAM177B, ZBTB7B, CREB3L4,
PAFAH1B3, GULP1, CDKN1B, SPATA31H1, UQCRC2, CLMN, UGDH, GCLM, CBX6, ZNF446, CYRIA, TGM3, OSBPL5, SNRPN, FOXA1, SMIM14, MIER2, C9orf152, TP53INP1, PROX2, SARAF, ABCA12, ABAT, HMGCS2, GAGE2A,
CPNE3, FZR1, AKT2, PSD4, THEM4, ICA1, SEC11C, RTN1, PTK2B, DNAH6, RCAN2, ABHD4, DPY19L3, FAM234B, PYCR1, PDHX, MXI1, MAPK4, MPZ, ZNF772, GFOD2, MAGEA8, CARD14, H4C15, ERI2,
NCOA7, ABCC4, ATP7A, LYNX1, LIMCH1, ARHGEF26, HBS1L, PTEN, HBP1, TAOK3, GRID1, GOLM1, DCAF11, NFIA, NCAM2, PCDHB11, TSPAN14, KIAA0513, RAD23B, BSPRY, SCARB2, MRRF, NAAA, CNDP2, NUMA1,
CHRNA2, ORM1, PTPRR, GNAI1, CTSH, CFAP263, RABGAP1, PCDHGA3, SUFU, HID1, PTPRG, GLYAT, PIR, PROM2, DCAF12, COQ8B, ITM2B, GATA2, RNF41, TMEM63C, COMMD10, ZBTB16, ACY1, PROC, CBLN2,
DNASE2B, CLSTN1, SLC38A7, EFCAB12, CNOT7, ARSD, RMI1, ACSS2, MYH14, NPR2, PEX5, KLHL36, PPP3CA, SACK1F, SCNN1A, IP6K2, STOML1, EPHA6, FAM114A1, TRAF4, C6orf120, FBXO25, RXRA, SH3GLB2, MYBPC1,
PPP4R4, LONP2, FBXO17, TKFC, PTPN18, SPRYD4, MAOA, MMP15, ACSM1, IYD, TEKT5, PIGS, ATP2C2, ALDH16A1, CORO2A, KATNIP, MAGEA1, MAN2B2, NUDT16, GALT, IGF1, SLC25A4, TMEM184C, EGF, STEAP1,
SPATA20, CAB39L, SLC16A6, NAPRT, ETFA, CCNG1, PLPP6, GPT2, DPCD, SORD, TBC1D30

Down-regulated or lower (801):
HOXA4, RBBP7, ANTXR1, CEP15, SLC6A6, RYK, BCAR3, SEH1L, CDKN2C, E2F7, EPAS1, SCCPDH, STK4, CKAP2L, TCF19, PLXNA2, SLC16A1, LOXL2, SSR3, PRKCA, SH2D5, CUL3, PNMA1, LRRC38, ARL4A,
SERPINH1, PLA2G4A, ALDH5A1, MYCBP2, ADORA2B, TTC7A, RAB1A, UBA2, PRIM2, HMGB2, PDE4DIP, PPP1CC, ADNP2, POLR2K, BUB1B, CENPB, CCNY, EN1, HLA-E, ANKRD30A, RHBDF2, TRMT61A, MEST, GPC1, ADGRE5,
TPX2, TRMT5, CEP85, YOD1, ACOD1, PLCE1, MCM5, PCDH10, E2F8, TIMM21, COL18A1, SLC20A1, C3orf52, GPRIN1, COL4A2, CFH, ATG16L1, SLC7A5, VEZF1, ABI2, PDGFA, TPD52, TGFB3, STK26, ITGA2,
RRP1B, HRNR, LOC102724023, PYGL, NOC3L, SRGN, GPR39, UNC13D, KIF20A, KRABD4, PPP3R1, DNMT1, CTNNBL1, TNFRSF18, NR2C1, LMO7, PKP2, KANK1, DNAJC9, CCNA2, PSMC6, UFM1, POLR3C, NT5C3A, SOWAHC,
DNAJB6, FYB1, CORO1C, CLIC3, PLAUR, OLFML3, NUAK1, POLE2, COLEC12, RINT1, MFNG, TRIP13, SOCS4, MBNL1, TTL, GOLT1B, ARHGEF28, PDCD1LG2, GALK1, COL6A2, WDR75, TRIM28, PID1, PUF60, DIS3,
PANX1, STX2, LAMB1, CREM, C2CD2, AZIN1, PDE8A, PDLIM4, DR1, HHIP, PRTFDC1, CSNK1A1, ALDH1A3, HYCC1, DPYSL4, TSPAN2, EPB41L2, CCT6A, ITGB1, IL24, P4HA1, NAA50, NRBF2, DCAF4, CMSS1,
VEPH1, SPIRE1, SLC4A11, KIFC3, SERPINE1, ZNF699, EZH2, CSE1L, TYMS, HROB, BORA, RRP15, USP25, SLC15A4, DTL, CDA, AGFG1, NTSR1, CISH, SNAPC1, SP140L, C1QL4, ACOT4, RCAN1, SLC29A1,
SOX13, ARHGAP29, ERCC2, G3BP1, ROCK2, BNC1, MKRN2, WNK4, CAV1, FUT8, DMRTA1, MAPRE1, MCFD2, MAD2L1, STIL, KIF23, DUSP11, TMT1B, IP6K1, ARAP2, KIF4A, APP, GNG12, NUSAP1, MOB1A,
RAD21, SIX4, HSPA5, EPHB2, PLXND1, CNTNAP1, NCAPH, HCCS, EIF3C, CHRAC1, VMA21, RECQL4, RNASEH2A, TUBB6, AP2M1, PCNX4, CPVL, SLC25A32, CREB3L1, MTRR, SKA3, ACTN1, ARK2C, IRS1, PRSS35,
PXDC1, NCKAP5L, DONSON, TFDP1, DCBLD2, HNRNPM, MOK, AGPS, P4HA2, MCM3, YWHAZ, SEMA4B, GPR176, PRNP, C6orf141, GORAB, SHCBP1, OAS3, CD55, EIF2AK2, MUC13, MAGED2, MAP3K20, ZNF496, CLIP2,
F3, PLCL2, CNNM1, SAV1, ARHGEF2, ACBD3, GRN, RALA, ICMT, RNASEH1, CNIH1, GPR173, PWP1, DENND3, ADAMTS3, NCBP2, MRTO4, COPS6, SORL1, JAK1, SERPINB5, MMAB, TM4SF1, L3HYPDH, IL18,
KCNK15, AMIGO2, MGME1, TENT4A, PLCG1, PSMA3, PCNA, FSTL1, MCM7, SLC12A4, MUC16, VCPKMT, ASAP1, THAP12, SCARA3, PPP1R12C, HSPA9, MCUB, PPP4R1, KLHL5, ZNF41, LAMA4, CCN2, DCAF13, METTL13,
CCDC43, SNX7, ERAP1, PHF11, GSDME, ADO, PHACTR3, FTSJ3, PFN2, FRMD6, LRP12, VSIR, SLC38A2, FGFR4, IL7R, SEPTIN10, PLCD3, KCNG1, FUCA2, ADGRB2, RAB22A, UXS1, ELAVL2, EFEMP1, SPRY4,
LRATD1, XRN2, MTHFD2, STX10, PRPF38B, TNPO1, NEFL, ACTR3, CEACAM6, AJUBA, UST, LRRC8C, BUB1, SWAP70, MOB3C, ACOT7, SAMD8, UHRF1, ZNF600, ANKLE2, RIOK1, IPO5, DVL1, SEC14L1, TRIP6,
SH3BP5L, TIPARP, CDCA2, BHLHE40, TPM4, SUPV3L1, ARPC1A, ABCC3, NBPF3, FGD6, TENT5A, NASP, RBM38, SH2D3A, CD24, GBE1, NCEH1, EYA4, CTSC, LIMS1, TRAM1, KCTD12, PABIR2, LAMP3, BTBD3,
NFE2L3, PAPSS2, IFI30, STC2, DPYD, AGRN, ZNF385D, SATB1, PTK7, ATXN7L3, SNRK, XK, ENY2, CCDC9B, URB2, LXN, ASPH, KPNA2, XAB2, PGM1, CDC42EP2, KRTAP4-9, CPT1C, FEN1, SLC36A4,
DUSP12, PTK2, GSDMD, TMEM50A, METTL4, AHR, FABP4, EIF2S1, C12orf75, GRAMD2B, SMURF2, TNFRSF25, SNAP47, SGCB, UTP4, IKBIP, HTRA1, EXT1, SH3GLB1, TP53RK, CDCA7, JAG1, ADPRH, GLRB, SERTAD2,
CENPL, CEP170, PLS3, HSPA8, NDC1, CCT2, LTBP1, TNFRSF21, AGAP1, SRRT, PUS1, RRM2, PALM2AKAP2, NSFL1C, PHLDA1, VSIG2, NEK2, INCENP, SAR1A, EFR3A, CDK1, ZW10, NCAPG2, RRM1, ZC3H12C,
RNMT, HJURP, PUS7, ECD, FERMT2, PYGB, BMS1, SRSF1, ZNF251, TFAP2A, PARVA, KLC1, USP14, GPX8, NPAS2, PACC1, ITPR3, GNA13, INHBB, SHH, KDSR, GNA12, DHDDS, GALNT3, RTKN2,
BRIP1, DUSP4, PPIC, MYO1B, ADAMTS15, RAP2A, CRIM1, TMEM121, ALDH7A1, KLHL20, TENT5B, SLC35F2, TMEM200A, MICA, ADAM8, KIFC1, SOS1, SPAG9, SLTM, DECR1, LIF, HPRT1, MAT2B, H3-3B, GPD2,
ARSI, SNX8, LDLR, MED14, NPR1, PPP1R15A, KRTAP3-1, ANXA1, SPATS2L, DAW1, BRINP2, PRKAR1A, RASSF8, EHBP1L1, ARPC1B, PARP14, GOSR2, CALM2, KCNK1, BLM, ATP6V1C1, NPTN, ERO1A, ANXA5, PLPPR5,
GSTP1, KDR, LDLRAD3, PALS1, KRT19, PAFAH1B2, FBLN1, TPGS1, SMYD2, SCD5, KLF12, GPAT3, KLF10, CDCA4, INF2, LRRK2, RAD18, HNRNPR, QKI, AURKA, BIRC3, CCND1, TTC3, CD302, AQR,
TNFRSF6B, CCDC50, LMCD1, KDELR3, RHOBTB3, TUBB2A, CTTNBP2, PPP3CB, DSCC1, SRGAP1, GPC4, DLX1, TPM3, SPTSSB, NUF2, CUL2, SLF2, PLIN4, PTPRK, CDK17, ZCCHC24, TMED7-TICAM2, CXCL3, CHST11, KLF5,
P3H1, TSPAN4, SLC25A15, OSBPL6, ATG101, NECTIN3, PABPC4L, EIF3E, TCEAL9, LHFPL2, CLPTM1, MSANTD3, PMEPA1, ATAD3B, CSGALNACT2, AGPAT4, HAUS2, KNL1, ZNF22, GLI3, THBS1, KCNC4, MAFF, CLIC4, TOP1MT,
ITGA6, CSTF2T, AP3M1, ZC2HC1A, TMEM43, CACHD1, NOG, ATP8B2, COL4A1, KRT4, TMEM123, MOXD1, GRID2, COL15A1, POLD1, POLR3A, FOXC1, NRP1, CCNA1, WDR43, MAN2A1, COX11, ZNF629, OXNAD1, GNPNAT1,
SPRY2, FAM107B, CLDN1, UXT, KCNJ12, ZNF281, RFWD3, ZWINT, TWF2, CD83, TRIP10, PLPP3, CDC50B, NMD3, SLC8A1, WDR4, PLEKHA2, RAN, FNDC3B, AP1S2, APOL6, BIRC2, ESCO2, PREX1, TUBB3,
COMMD3-BMI1, LYPD6, OXTR, SEMA7A, RACGAP1, RAP1B, SIM2, MIMS1, EIF5, MSH6, RBMS2, TMEM263, MAL2, BCAP29, ATL1, NUP85, USP36, NRK, ERRFI1, NOM1, SAAL1, BOP1, RBMS1, PODXL, MTDH,
COL5A2, MED30, NR2F1, PPTC7, STARD13, ZNF707, PGM2L1, NUDCD1, SPRED1, ACTG1, PDLIM7, CYRIB, NBPF1, PCDHA11, SEC14L3, CC2D2A, NOL11, DNAJB11, HEG1, PALLD, OSBP2, TOMM70, CAB39, TNNI3, RCN1,
ALDH3B1, MTCL1, MCM8, EPHB4, SPC25, SAMD9L, CALM1, TMX1, RRH, KLF11, CDR2, EIF1AX, SMARCA1, FLII, LSM11, NID2, KIF2C, CCT5, PPP2R5E, DYRK2, CATSPERZ, TK1, ALS2CL, SRPK1, PARD3,
NLGN2, PHTF2, KIF18B, CD59, CHAF1A, TMPRSS7, DDX39A, REPS1, EXO1, SLC46A3, ASAH2B, EZR, CHCHD3, DPY19L1, PRR11, UTP18, CALU, MITF, IFIT1, GALNT18, MCM4, KLF6, OSMR, STT3B, SLC2A1,
AK1, TCOF1, ADRA1D, WASHC2A, PEAR1, PLEKHM2, TNFAIP3, LPCAT1, HAUS7, AMOTL2, IRF1, HMSD, VIRMA, XYLT2, AKT3, EPB41L3, SEC24C, ARL8B, RND3, COL13A1, DNM1, CPSF1, EPHA2, EHD4, OSBPL10,
PTPN12, DNAJC10, MICOS10-NBL1, TES, KCNJ8, CMTM6, EBNA1BP2, TCF7L2, IL13RA1, GJA3, MMP1, NIN, MGLL, GPR87, HLA-A, MNAT1, CXorf38, WWTR1, AREG, TAS2R19, TAF2, RBMX, GJD3, OPTN, ALCAM,
TWSG1
